# LJP009 MCF7 24H-MLN-8054-3.33

Organism: Homo sapiens
Source: Enrichr library LINCS L1000 Chem Pert
Set type: genes differentially expressed after treatment with a drug or compound
Resource: https://clue.io/

Up-regulated or higher (81):
- ABAT (4-aminobutyrate aminotransferase)
- ABCC3 (ATP binding cassette subfamily C member 3)
- ABCC5 (ATP binding cassette subfamily C member 5)
- ABCG1 (ATP binding cassette subfamily G member 1)
- ACTC1 (actin alpha cardiac muscle 1)
- ALDH1A3 (aldehyde dehydrogenase 1 family member A3)
- ALDH3A2 (aldehyde dehydrogenase 3 family member A2)
- AOX1 (aldehyde oxidase 1)
- BGN (biglycan)
- BPTF (bromodomain PHD finger transcription factor)
- CBLB (Cbl proto-oncogene B)
- CCN1 (cellular communication network factor 1)
- CCNG2 (cyclin G2)
- CD24 (CD24 molecule)
- CDKN1A (cyclin dependent kinase inhibitor 1A)
- CES1 (carboxylesterase 1)
- CITED2 (Cbp/p300 interacting transactivator with ED-rich tail 2)
- CTSC (cathepsin C)
- CYFIP2 (cytoplasmic FMR1 interacting protein 2)
- DAAM1 (dishevelled associated activator of morphogenesis 1)
- DDIT4 (DNA damage inducible transcript 4)
- DNAJB2 (DnaJ heat shock protein family (Hsp40) member B2)
- DST (dystonin)
- DUSP1 (dual specificity phosphatase 1)
- EPHA2 (EPH receptor A2)
- FBXL12 (F-box and leucine rich repeat protein 12)
- FGF13 (fibroblast growth factor 13)
- FN1 (fibronectin 1)
- FOSL1 (FOS like 1, AP-1 transcription factor subunit)
- GSTT1 (glutathione S-transferase theta 1)
- H1-2 (H1.2 linker histone, cluster member)
- H2AC6 (H2A clustered histone 6)
- H2BC21 (H2B clustered histone 21)
- H2BC4 (H2B clustered histone 4)
- H2BC5 (H2B clustered histone 5)
- HMGN3 (high mobility group nucleosomal binding domain 3)
- HMOX1 (heme oxygenase 1)
- ID1 (inhibitor of DNA binding 1)
- INHBB (inhibin subunit beta B)
- IRS1 (insulin receptor substrate 1)
- MAFB (MAF bZIP transcription factor B)
- MBNL2 (muscleblind like splicing regulator 2)
- MIR22HG (MIR22 host gene)
- MT1G (metallothionein 1G)
- MT1H (metallothionein 1H)
- MT1X (metallothionein 1X)
- MVP (major vault protein)
- N4BP2L2 (NEDD4 binding protein 2 like 2)
- NEAT1 (nuclear paraspeckle assembly transcript 1)
- NEBL (nebulette)
- NEFH (neurofilament heavy chain)
- NPTX2 (neuronal pentraxin 2)
- NPY1R (neuropeptide Y receptor Y1)
- OBSL1 (obscurin like cytoskeletal adaptor 1)
- ODC1 (ornithine decarboxylase 1)
- PER3 (period circadian regulator 3)
- PERP (p53 apoptosis effector related to PMP22)
- PHLDA1 (pleckstrin homology like domain family A member 1)
- PHLDA2 (pleckstrin homology like domain family A member 2)
- PLCB4 (phospholipase C beta 4)
- PLSCR3 (phospholipid scramblase 3)
- RFX5 (regulatory factor X5)
- RND3 (Rho family GTPase 3)
- RTL8C (retrotransposon Gag like 8C)
- S100A11 (S100 calcium binding protein A11)
- S100A2 (S100 calcium binding protein A2)
- SELENBP1 (selenium binding protein 1)
- SFN (stratifin)
- SNAI2 (snail family transcriptional repressor 2)
- SQSTM1 (sequestosome 1)
- SYBU (syntabulin)
- TBC1D9 (TBC1 domain family member 9)
- TFAP2B (transcription factor AP-2 beta)
- TRIM22 (tripartite motif containing 22)
- TUBB2A (tubulin beta 2A class IIa)
- USP22 (ubiquitin specific peptidase 22)
- USP34 (ubiquitin specific peptidase 34)
- WSB1 (WD repeat and SOCS box containing 1)
- ZMYM2 (zinc finger MYM-type containing 2)
- ZMYND8 (zinc finger MYND-type containing 8)
- ZNF91 (zinc finger protein 91)

Down-regulated or lower (92):
CENPU, POLE2, ESPL1, KIF11, CCNB2, SUZ12, SCRG1, TMPO, MAPKAPK5, RACGAP1, MYBL1, CDC45, DUSP22, SIRPA, CCNE2, RGS4, RFC2, NRGN, TOP2A, USP1, FANCG, RAD51AP1, CCNF, ASPM, TOPBP1,
PDGFRL, CDK1, HMGB3, RAI14, FABP7, MSLN, DEPP1, PXMP2, CLTA, MAD2L1, MMP11, MBP, DTL, NCAPD3, SPARCL1, CDKN2C, GINS1, PDLIM1, RRM2, PDE4B, SCGB2A1, PRIM1, KIF18B, GINS2, ATAD2,
GAS7, BRCA1, LMO4, UBR7, LTF, PSPH, FANCI, PRC1, PNP, TPX2, TMEM106C, ATG3, EPHA3, IDH2, STMN1, KIF15, CIT, YKT6, MELK, EMP1, HADH, CGRRF1, DCK, TNFAIP6, COASY,
HOPX, NUSAP1, RFC5, TIMELESS, ZWINT, FEN1, CHEK2, NIBAN1, NUPR1, FOXM1, DIPK1A, MCM2, VGLL4, UBE2C, MUC16, HAPLN1, NEK2
